GPX7
Homo sapiens, Enrichr library LINCS L1000 CRISPR KO Consensus Sigs

Set type: genes differentially expressed after knockdown, knockout, mutation or overexpression of the named gene
Resource: https://maayanlab.cloud/sigcom-lincs/#/Download

Up-regulated or higher (245):
BRIP1, DLST, SULF1, SCARB2, CD200, RRS1, CCT2, DMAC2L, MDK, IFIT1, LPAR6, FERMT2, BTBD3, CTNNAL1, PDE4B, RAPGEF5, PAK1, SALL2, SLC30A5, MMP10, MTHFD1, PRUNE2, COMMD10, CNN1, USP18,
MRPL40, COG7, PLAT, MNAT1, FHL1, TMEM230, FUT1, CLIC5, MEIS2, MECOM, TMEM123, PDLIM3, ZDHHC11, DIP2C, PLCB1, SPRY1, PRKRA, NREP, TFPI2, DCHS1, STON1, PLAC8, ZNF652, TBC1D15, WFDC2,
PRPF4, NUDT21, TMSB15A, USP13, ATP11B, JPT2, EPCAM, DAXX, FLRT3, PCP4, EML1, TMX1, RAD51, NR2F2, ST6GALNAC5, CDH5, SLC35A3, ME2, PAN2, TFDP1, NTS, DONSON, UNC13B, CASP10, FAR2,
ESD, C1QTNF3, CPE, SVIL, MDFIC, ANGPT2, CLEC2B, MX1, HIRA, PLEKHO1, NEBL, GPM6A, ATG5, RPS4Y1, CYP4B1, EXOC5, ALDH1A2, IFI44, LYZ, PTGIS, ADSL, NDUFAB1, ACTG2, TRIP13, PGAP1,
ACAT2, CRABP2, NCAPD2, TCIM, OIP5, TCF21, MAB21L2, ITGA4, IFRD2, NEDD9, NR4A2, MNDA, CYP20A1, PDZD2, PEG10, SCGB1A1, BST2, ARPP19, FBXO21, TREM1, MED6, CD55, MGP, EFHC1, IL10RB,
ERAP2, LSM5, MATR3, UQCRC2, CYP1A1, LAMP3, DCTN4, BCAT1, AKAP12, KIF5C, POGLUT2, RAB23, GSTA1, GALNT6, ARHGAP15, IFI44L, MUC4, ARG2, AUTS2, NDUFS1, FZD6, C7, PRAME, CLDND1, CXCL1,
ALCAM, FABP4, ADGRL2, CDC42EP3, TRAM1, RGCC, SCYL2, HSPD1, MCM10, CELSR1, SPON1, LRIG1, EDN1, MAPK14, GIMAP6, EFEMP1, GASK1B, NMD3, TGIF2, CADM1, GNA13, PTGES3, TPBG, IFT57, TAF9B,
IFI16, ATF3, PIGP, PCLO, ANOS1, SDHD, BTG3, IVNS1ABP, RSL1D1, SRSF7, BCL2A1, GINS2, CHEK1, LPL, NOX4, PLN, RGS1, KIF20A, SLC22A4, PDE8A, UQCR10, CDC45, ANXA3, PEX2, SOBP,
DPYD, DHRS3, B3GNT2, CITED2, CYBRD1, SRSF1, MUC16, ATAD2, HACD3, EMP2, DES, GYPC, GPR183, ZNF467, SCNN1A, PRR15L, HERC5, SPRY2, E2F8, SLC12A2, CCNA2, SAP30, LMNB1, CD69, NRP1,
ACKR3, PTGER4, CASP4, VBP1, NXN, HBEGF, U2AF1, IGFBP2, PRKCH, ABI2, RPS6KA2, BNC2, DAZAP2, HEY1, FOXF1, RAD51AP1, CETN2, GMCL1, FLI1, SSBP2

Down-regulated or lower (239):
KLRK1, HMGCS2, UGDH, KRAS, GPX3, FNDC3B, HECTD3, TGFA, FADS2, GLDC, SNAI2, S100A4, RAP2B, TRIM8, CAPG, AMIGO2, PADI2, SCGB2A2, FGB, ABCC3, NAMPT, LGMN, RBM47, MARCKSL1, TIMP4,
LSR, KIF13B, FABP7, GALNT1, NCOR2, TUBA4A, SERPINE2, DHRS2, TTR, APLNR, PINK1, SRPX, WDR7, ELK3, SEL1L3, SCGB1D2, STC2, SPINK2, UGT2B28, GAL, GFAP, SLC2A6, DUSP5, BICC1, PTN,
CEBPA, KLF2, LTF, KRT14, AKR1C2, EHD3, PLXND1, SLC30A1, SERPINB5, CHAC1, PTGDS, TPSB2, AKR1C1, EPS8L2, GPX1, CX3CR1, CPS1, CHI3L1, CYP26B1, ECM1, LAMB1, KRT5, MUC5B, SLC7A5, CLTB,
TSPO, TPSAB1, TECR, MFAP3L, CST3, APLP2, MXRA5, KRT17, NOSIP, OSBPL3, AIM2, SPINK1, HOPX, IKZF1, VSNL1, SEMA5A, SRC, CXCL13, ZNHIT1, SPRED2, ARPC4, SIRT3, GNLY, ADO, AHSG,
TF, MICAL2, PIM2, COL6A2, FGL1, FGA, TGFBI, S100A2, CYBA, PRSS3, TNFRSF1A, IGFBP4, CHPT1, C1S, SH3BGRL3, NARF, CREBL2, SERPINA3, PLAAT1, LAD1, PKP1, RABAC1, POU2AF1, ANXA10, CCL21,
UBA1, QPCT, SCARB1, FAM53B, VPS4B, SOX10, FGFR3, ACTN4, SMOX, PPIF, SQSTM1, GABRP, MAFB, CP, FSCN1, KRT7, WWP2, ALDH2, TNFRSF10B, AKAP7, TXLNA, MINK1, APOA2, SFN, RASSF4,
LYPD3, CRCT1, IGFBP6, PRF1, FTH1, HMGCS1, IL18, KRT16, EFHD2, PDZK1, TNS3, XPO7, EPS15, NPY1R, SLC39A14, ZIC1, CD8A, BSG, PLSCR3, PPDPF, ITIH2, CCL19, KRT6B, HGS, RRAGA,
HMOX1, SLC20A1, ITGB4, AACS, IGFBP1, DSP, HIP1R, LAT2, ARHGAP22, MAP7, MAP2K2, C3, PLAU, STEAP3, MT1X, CHI3L2, GADD45A, CD37, RAP2A, PHLDA2, SPON2, PIM1, MBP, EIF5A, VAMP1,
IPO13, CD79A, AKR1B10, NDRG2, PTK2B, PYGB, PXDC1, NTRK2, CTSD, TAX1BP3, GRWD1, CDKN1A, PERP, RNF128, AQP1, SLCO2B1, EMP3, REEP4, SERPINF1, HNMT, AZGP1, CDC34, YTHDF1, TMEM176B, DTNA,
IL17RB, ABHD2, CD84, KRT23, DAB2, VAV3, EEF1A2, GZMH, PLEC, SERPINA1, HSD17B2, CEBPB, CLU, PIP
